Compound: 7-aminocephalosporanic acid
Species: Homo sapiens
Database: DSigDB
Evidence: expression signature from Connectivity Map microarrays

Down in MCF7 cells (3):
- EIF5A (eukaryotic translation initiation factor 5A)
- LINC00273 (long independently transcribed non-coding RNA 273)
- TRMT2B (tRNA methyltransferase 2B)

Down in PC3 cells (8):
- ARHGDIA (Rho GDP dissociation inhibitor alpha)
- SSX1 (SSX family member 1)
- AZGP1 (alpha-2-glycoprotein 1, zinc-binding)
- KCND3 (potassium voltage-gated channel subfamily D member 3)
- SLC11A1 (solute carrier family 11 member 1)
- TLN1 (talin 1)
- TNP2 (transition protein 2)
- CALR (calreticulin)

Up in PC3 cells (24):
APP, ATP6V0E1, DHX29, EEF1D, EEF1E1, EIF5B, ENO1, ERAP1, FGFR2, GRSF1, HDGFL3, HSP90B1, IK, NUCKS1, PGK1, RAB2A, RHEB, RPAIN, TFG, TM6SF1, TMCO6, TWF1, UTP18, VDAC3
